# CPC006 SW620 6H-ku-0063794-10.0

Organism: Homo sapiens
Source: Enrichr library LINCS L1000 Chem Pert
Set type: genes differentially expressed after treatment with a drug or compound
Resource: https://clue.io/

Up-regulated or higher (43):
ABCB6, ACTG1, ADAR, AGK, ANAPC5, ANK2, ASMT, ATF4, ATP2C1, ATP6V0E1, ATXN2L, B9D2, BHLHE40, BIRC2, CCKBR, CCR9, CEBPD, CLEC4A, CLN8, DENR, DIDO1, DUSP22, DYRK1B, GABBR2, GTF2H3,
HK1, JAG1, MISP, NPRL2, POLR1HASP, RAC2, SNTB2, TATDN2, ZNF839, ZNF84, ZNF93, ZNRF4, ZP2, ZRSR2, ZSCAN12, ZSCAN16, ZYX, ZZEF1

Down-regulated or lower (40):
- ADCK2 (aarF domain containing kinase 2)
- AGGF1 (angiogenic factor with G-patch and FHA domains 1)
- AQP7 (aquaporin 7)
- IPO7 (importin 7)
- BMP1 (bone morphogenetic protein 1)
- BTD (biotinidase)
- CRB1 (crumbs cell polarity complex component 1)
- ME2 (malic enzyme 2)
- IGHM (immunoglobulin heavy constant mu)
- DNAJB1 (DnaJ heat shock protein family (Hsp40) member B1)
- IL16 (interleukin 16)
- LDAH (lipid droplet associated hydrolase)
- IL12A (interleukin 12A)
- DENND6B (DENN domain containing 6B)
- DAP (death associated protein)
- MELK (maternal embryonic leucine zipper kinase)
- HOXB8 (homeobox B8)
- DAXX (death domain associated protein)
- FHL2 (four and a half LIM domains 2)
- DCAF11 (DDB1 and CUL4 associated factor 11)
- ANK1 (ankyrin 1)
- ENDOU (endonuclease, poly(U) specific)
- CDC42EP4 (CDC42 effector protein 4)
- TBC1D9 (TBC1 domain family member 9)
- BSPRY (B-box and SPRY domain containing)
- ABCC5 (ATP binding cassette subfamily C member 5)
- HSPH1 (heat shock protein family H (Hsp110) member 1)
- EED (embryonic ectoderm development)
- BZW1 (basic leucine zipper and W2 domains 1)
- GABRA6 (gamma-aminobutyric acid type A receptor subunit alpha6)
- ADH5 (alcohol dehydrogenase 5 (class III), chi polypeptide)
- NREP (neuronal regeneration related protein)
- KLHL21 (kelch like family member 21)
- FRZB (frizzled related protein)
- TM2D3 (TM2 domain containing 3)
- IGFBP1 (insulin like growth factor binding protein 1)
- CTNNA2 (catenin alpha 2)
- CPA2 (carboxypeptidase A2)
- TAF6 (TATA-box binding protein associated factor 6)
- ZNF586 (zinc finger protein 586)
